Organism: Homo sapiens
Source: Enrichr library LINCS L1000 Chem Pert
Set type: genes differentially expressed after treatment with a drug or compound
Resource: https://clue.io/

Up-regulated or higher (247):
ABAT, ABCA1, ABCA5, ABCA6, ABHD6, ACAA2, ACACA, ACTG1, ACTL8, ADAM17, ADAM28, ADAMTS7, ADAP2, ADCY2, ADH5, AGO2, AGPAT3, AGPAT4, AHR, AK2, AKIRIN2-AS1, AKR1A1, AKR1B1, ALDH3A1, ALDOB,
AMACR, AMDHD2, AMT, AMZ2, ANGPT2, ANP32A, ANXA2P1, ANXA2P2, AP1M2, AP2S1, APBB2, APEH, APOE, APOO, AQP1, ARF4, ARG2, ARID4B, ARID5B, ARPC2, ASB4, ASMTL, ASMTL-AS1, ASRGL1, ATG9A,
ATN1, ATP11A, ATP2B1, ATP2C1, ATP5F1D, ATP8B3, ATRX, B3GALT1, BAG4, BAHCC1, BAP1, BHLHE40, BNC2, C11ORF48, C11orf71, C2CD5, C2orf68, CACNA1I, CACNG4, CACNG5, CALM1, CAPG, CAPZA2, CAT, CAV2,
CBLL1, CCDC106, CCDC30, CCL18, CCL25, CCL5, CCR9, CD209, CD244, CD44, CD81, CDC20, CDC40, CDH3, CDHR1, CENPI, CEP68, CEP76, CGGBP1, CHRNA9, CHRNG, CLCN3, CLN3, COBL, COL1A1,
COL8A2, COLGALT2, COPS3, COPZ1, COPZ2, COX16, CPD, CRCP, CREB1, CREB3L1, CRHR1, CRHR2, CRTC3, CRX, CRY2, CRYGB, CTNNAL1, CTSB, CTSS, CYLD, DCAF10, DCTD, DDB2, DDIT4, DDX18,
DHRS7, DICER1, DMAC2L, DNAH9, DNAI2, DNAJB4, DR1, DRD2, DTL, DYNC2LI1, EIF5B, ENDOU, EP300, ERAP1, ERGIC3, ERLIN1, ESR1, F11R, FAH, FAIM, FAM13B, FBXL12, FDFT1, FFAR2, FGF5,
FGF8, FMO2, FNDC11, FOXL1, FOXRED2, GABRB3, GATA1, GLRA3, GMPPA, GNL3L, GPR22, GRID2, H2BC8, HADH, HEBP1, HEMK1, HLA-DRB4, HLF, HLTF, HMX1, HNF4G, HOMER2, HRC, HSD17B11, HSPA13,
HUS1, IFT122, IGF1R, IL21R, INVS, ITCH, JPT2, KAZALD1, KCND3, KCNK5, KCNK7, KIF2C, KIRREL1, KRT5, LAMP5, LAP3, LOC100170939, LOXL1, MAB21L1, MAIP1, METTL4, MIA2, MISP, MVB12B, NOC2L,
NOSIP, NXT1, OR2S2, OTULINL, PAX4, PKP3, PLCE1, PLEKHH3, PLXDC1, PLXNA1, PMM2, PPARG, PRCP, PROS1, PTK2B, PTN, RAC2, RAD50, RADX, RAP1GAP, REEP5, RFX1, RNF34, RPAP1, SH3BP5,
SLC22A1, SLC25A13, SLC27A3, SLC5A6, SMC1A, SNCA, SPAG7, STK10, SYK, SYNGR3, TAFAZZIN, TIPARP, TMEM258, TMEM59L, UBQLN2, UGCG, USP14, WFDC8, ZWILCH, ZWINT, ZXDB, ZXDC

Down-regulated or lower (165):
ACAT1, ACTB, ACTR5, ADAM5, ADD3, AGGF1, AGK, AKAP17A, ALAD, ALPK3, AMD1, AMH, ANKLE2, ANKRD12, ANKRD27, ANKRD36BP2, ANO10, AP3S2, APBB2, APOL3, APOL5, APPBP2, APRT, ARHGAP32, ARHGAP33,
ARL1, ARL6IP4, ASB8, ASS1, ATF7IP, ATG4B, ATIC, ATP2A3, ATP5PB, ATP6V0E1, ATP6V1D, ATP9A, BABAM2, BBIP1, BBLN, BBS10, BCL6, BCL7A, BMAL1, BUB1, C9ORF38, CA12, CALM1, CAPNS1, CASK,
CASP10, CASQ2, CCNK, CD47, CD7, CD84, CD86, CDC16, CDH18, CDS2, CDYL, CELA2B, CENPC, CES3, CHST3, CLDN11, CLEC5A, CLEC7A, CLUL1, CNOT4, COL4A3, COL4A6, COL5A1, COPB2, COPS7B,
CREBBP, CSGALNACT2, CYP2C9, DAPK3, DAXX, DCAF16, DCAKD, DDX19A, DEGS1, DNAH17, DNAH3, DNAJA2, DOCK6, DPY19L1, DTX3, DUSP14, DYNLL1, EED, EFCAB14, EIF5A, ELP5, ENOPH1, EPX, EVA1B, EXOC2,
FAM193B, FASTKD5, FKBP14, FLAD1, FLJ11292, FOLH1, FRAT1, FRAT2, FXYD3, FZD9, GABBR1, GAS7, GFI1B, GINS3, GML, GNAT1, GPATCH3, GPD2, GPLD1, GPM6A, GPR161, GPX7, GTF2A1, GUCY1A2, H2AC4,
H3-3B, HBB, HPCA, HPCAL4, IKBKE, ITFG1, KIFBP, MNAT1, NENF, NET1, NIBAN1, NPY, NR4A2, NRSN2, NRTN, PAK4, PDE4DIP, PHGDH, PRUNE1, PSMB10, PTPRF, RAB31, RETREG1, RRN3, SACK1E,
SMARCC1, SMC4, STAT5B, TAOK2, TFDP1, TM4SF1, TMEM268, TOR1A, TRAPPC6A, UBE3B, WASF3, WBP1L, WIPF2, ZDHHC6, ZNF274

Gene set: CPC006 MCF7 24H-methylene blue-10.0
